# CAMK2N1

Organism: Homo sapiens
Source: CM4AI KOLF21J CRISPRi Gene Perturbation Atlas, Harmonizome

Up-regulated genes (294):
ZNF573, MAPK6, SLC17A8, EIF4E1B, TMEM31, LRRC75A, SPDEF, TGM6, PGA5, ZFP92, HECW2, ADAM11, PPDPFL, EAF1, SLC39A5, HPX, GALNT15, C10orf90, NANOS3, SPATA31H1, GJD2, PRG4, SLC46A3, CDKN2A, SLC6A1,
NXPE4, COX6A2, SULT1C4, CHRM4, NUTM2A, KCNH4, KLC3, ATP6V0A4, GP5, RSPH10B, SUSD2, OR13G1, CORT, ELFN2, PTGER1, HAL, THEMIS, HGFAC, ASAH2, ABITRAM, NDST1, H2AZ2, FOXF2, LRIT3, OR52A1,
ZYG11A, ALDH1A1, ATP13A5, RRAD, MAP3K3, KLHL33, GDPD3, UGT1A8, TRPC7, TAS2R46, SPMIP3, PCDHB16, HES3, CHGB, VPS25, TMEM86B, TMEM163, ARHGAP26, PCP2, LOX, FAM222A, VSTM2A, ACY3, DDX53, UBTF,
RHCG, BAIAP3, PRSS57, PHOSPHO1, PLAC1, PCDHB13, COL9A2, DTHD1, SERPINB8, HLX, LEKR1, MEP1B, DHRS7C, SLC7A11, PRAG1, OIT3, TP53INP2, PAG1, STKLD1, SRGN, ZNF726, SIAH3, SDR9C7, OPRK1, APOLTP,
FAM187B, PSD3, DSEL, OR6F1, ACTC1, PROP1, CIROZ, CHRNB2, NPC1L1, ERFE, RELA, SFRP5, OGT, GTPBP8, CACNG3, WNT9B, MYBPC1, IRGM, RANGRF, MEIS1, FAM153A, GON4L, DEPP1, EBI3, MAN2C1,
ART4, CABP4, C15orf61, RGS13, FRK, TMEM101, KCNJ9, GM2A, ATOH8, HLA-G, MCCD1, ATP8B4, SSTR1, APH1A, SLC6A18, ZNF844, CCL27, MINDY4B, ZNF599, TTC22, TIMD4, ERN2, PALM2AKAP2, MOSPD3, PAGE4,
TMEM164, IL17RA, AMIGO1, ARFRP1, TRIM4, CASKIN2, RAB11FIP1, UBE2L5, PLEKHG6, NPPA, TMT1B, CACNA1S, PLN, MEIS3, PCDHGA9, CDCA2, SLC15A5, HCCS, RAB12, TBC1D10B, UCP3, CLEC4D, OR5V1, GHSR, JSRP1,
LRRN1, PAX6, LITAF, CCDC9B, TMEM212, ODF4, GNGT2, OSGIN1, ZDHHC15, DCLK1, FGF23, KCNRG, ITK, MTMR6, TBX10, CXCL16, C1RL, IRF4, ARRDC2, FGF9, MYBPHL, SH3RF1, POU4F3, VIT, DERPC,
DKK2, TRAPPC8, MYSM1, FBLN7, VEGFD, NPAS1, FAM186A, TRPM1, TADA2B, OGFOD3, CNGB1, LIPC, PARVG, AZIN2, ZNF683, HAVCR1, SLC25A2, RBM25, CIMIP6, SLX1B, TAOK3, NCR3, C10orf67, FAM161B, CIBAR2,
GAGE12J, PLA2G4F, TLR6, EXOC3L1, NLRP6, H3C3, MUCL3, BTK, GPRC6A, F2, INHBB, MPPED1, KCNE2, PLA2G2C, PTPRO, CXCR2, BHMT, ATG9B, RPA4, TTC32, CHRNG, PLPP7, SHISA8, OASL, ATOH1,
CEACAM20, PHF24, MSLN, KCNK1, LRRC74A, RSPH9, TMEM154, CELA2B, GPR150, TTR, PRODH, VPS29, TMEM121, SLC35E2B, ZNF831, SELENOM, SLC22A25, CHCHD1, P2RX1, HPGD, RHOJ, TWF2, BOLL, PDCD2L, ZNF843,
CAMSAP3, OMD, MEIS2, LOXL4, TMA7B, FRG2C, HDAC3, OR2A5, SLC22A7, VWA3A, LNP1, C1orf53, SLC6A11, FIMP1, NPIPB7, GOLGA8T, PCDHAC1, ALPK2, GPATCH11
